Gene set: LJP005 MDAMB231 3H-XMD16-144-3.33
Species: Homo sapiens
Database: Enrichr library LINCS L1000 Chem Pert
Set type: genes differentially expressed after treatment with a drug or compound
Resource: https://clue.io/

Up-regulated or higher (54):
CXCL1, LGMN, NAMPT, NOSIP, SELENOW, SOX2, IFRD1, MLF1, DDIT4, PXDN, IGFBP5, MT1X, SIK1, LCN2, TNFAIP3, CCL20, IGFBP2, ZFP36, PAPSS2, CDKN1C, CXCL8, SLPI, ASCL1, RBP1, NUPR1,
PECR, NFKBIA, LAPTM4B, NME5, NCF2, KDM3A, CDKN1A, AGL, PEG3, TSPAN13, PSPH, RPS6KA2, RPL37A, TFRC, AK1, BTG2, JPT1, BNIP3L, JUNB, FUCA1, KCTD5, RGS1, TSC22D3, MAOA, TMEM231,
NR4A2, RGS2, MAOB, ZNF331

Down-regulated or lower (60):
- ADO (2-aminoethanethiol dioxygenase)
- ADRB2 (adrenoceptor beta 2)
- AGTR1 (angiotensin II receptor type 1)
- AKR1C3 (aldo-keto reductase family 1 member C3)
- ALCAM (activated leukocyte cell adhesion molecule)
- AQP3 (aquaporin 3 (Gill blood group))
- ARL4C (ARF like GTPase 4C)
- AZGP1 (alpha-2-glycoprotein 1, zinc-binding)
- BMP4 (bone morphogenetic protein 4)
- CCL5 (C-C motif chemokine ligand 5)
- CHN1 (chimerin 1)
- COL1A1 (collagen type I alpha 1 chain)
- COL1A2 (collagen type I alpha 2 chain)
- CST1 (cystatin SN)
- CST7 (cystatin F)
- CX3CR1 (C-X3-C motif chemokine receptor 1)
- DDX17 (DEAD-box helicase 17)
- DKK1 (dickkopf Wnt signaling pathway inhibitor 1)
- DKK3 (dickkopf Wnt signaling pathway inhibitor 3)
- DNMBP (dynamin binding protein)
- DPT (dermatopontin)
- DST (dystonin)
- ERAP2 (endoplasmic reticulum aminopeptidase 2)
- FOSL1 (FOS like 1, AP-1 transcription factor subunit)
- FZD7 (frizzled class receptor 7)
- GATA3 (GATA binding protein 3)
- GUCY1A1 (guanylate cyclase 1 soluble subunit alpha 1)
- GZMH (granzyme H)
- HIRA (histone cell cycle regulator)
- HOXB2 (homeobox B2)
- HOXB6 (homeobox B6)
- HOXB7 (homeobox B7)
- ITGA6 (integrin subunit alpha 6)
- MAP7 (microtubule associated protein 7)
- MARCKS (myristoylated alanine rich protein kinase C substrate)
- MME (membrane metalloendopeptidase)
- MYBL1 (MYB proto-oncogene like 1)
- MYC (MYC proto-oncogene, bHLH transcription factor)
- NIBAN1 (niban apoptosis regulator 1)
- NKG7 (natural killer cell granule protein 7)
- NRN1 (neuritin 1)
- NTRK2 (neurotrophic receptor tyrosine kinase 2)
- PPFIBP2 (PPFIB scaffold protein 2)
- PTGER2 (prostaglandin E receptor 2)
- RBMS1 (RNA binding motif single stranded interacting protein 1)
- RIN2 (Ras and Rab interactor 2)
- RRS1 (regulator of ribosome synthesis 1)
- S100A7 (S100 calcium binding protein A7)
- SFRP1 (secreted frizzled related protein 1)
- SMAD3 (SMAD family member 3)
- SOX9 (SRY-box transcription factor 9)
- SPP1 (secreted phosphoprotein 1)
- SPRY2 (sprouty RTK signaling antagonist 2)
- SUV39H1 (SUV39H1 histone lysine methyltransferase)
- TACSTD2 (tumor associated calcium signal transducer 2)
- TARP (TCR gamma alternate reading frame protein)
- TCEA2 (transcription elongation factor A2)
- WEE1 (WEE1 G2 checkpoint kinase)
- YTHDF1 (YTH N6-methyladenosine RNA binding protein F1)
- ZNF652 (zinc finger protein 652)
